BRD-K29183384
Homo sapiens, Harmonizome dataset LINCS L1000 CMAP Chemical Perturbation Consensus Signatures

Set type: small molecule perturbation
Association: gene-small molecule associations by differential expression of gene following small molecule perturbation
Measurement: gene expression by L1000 assay

Increased expression (220):
NREP, KPTN, ADK, S100A4, CNBP, BID, CAPZB, RARA, GKN1, KLHDC3, WDR12, TCP11L1, PCGF1, ZC4H2, TFF2, AK2, CACNA1F, GRK2, PKP1, KRT37, ZNF614, PITX1, H3C1, DDX51, TAF7L,
TFAP2B, DUSP1, NKX3-2, SCARB2, PTMS, OR10C1, CA5A, MRPS18A, CRX, PDE6H, CRTC1, CALML3, HTR7P1, NHERF2, GGCX, COL4A2, SEC14L2, SHANK1, APBA1, HOXA4, HP1BP3, PROC, PAM16, CLDN18, B4GALT1,
MRGBP, NCBP2, GNG4, ABI2, TLX3, KREMEN2, EML4, LSM14B, SH3TC1, MTSS1, POLR2J2, IL36R, RAB40C, ROBO3, PDE11A, SNAI1, SSBP2, TAF1C, H2BC17, DCAF17, ZNF343, TIMM8A, CRYBA1, MLLT1, UCKL1,
SACK1E, STX2, H2BC14, JUNB, TAGLN2, XRCC4, PRR4, CACNA2D1, COL8A1, TSPAN3, CWF19L1, CAMK4, HACD1, IL17RC, TNFRSF4, MAP3K10, KLK15, RPE65, OTUD7B, SLC13A2, SRSF7, TMEM230, SMYD3, EHMT1, GCGR,
KPNA4, BNIP1, COL19A1, MUSK, NGF, MYL9, BCAT1, GLRA1, CCAR2, F12, RBBP9, NEUROG2, ATRAID, IMPG2, POLR2F, FNTB, EDC3, FOXB1, TGFB1, METTL16, TM4SF5, TUB, LRIT1, KCNC4, CGGBP1,
TAF9, BYSL, CZIB, NPAS1, BMP10, HIVEP3, PGC, DSTN, NUDT3, DDA1, BFSP1, TBCA, HEMK2, HACD3, PIAS2, POU4F3, YME1L1, HSBP1, CCDC134, EFNA2, PLEK2, MAPKAPK5-AS1, CACNA1E, RPE, IFNGR2,
NDUFA2, SLC29A1, SARDH, CALML5, MPDU1, ARFRP1, GPR25, IGFBP4, LBX1, ARRB1, ARF3, PNO1, LMO1, GAST, ANXA6, NRAS, CDA, PIH1D1, SCP2, RXFP3, LFNG, SNN, CDK5, SNTG2, SZRD1,
PLEKHH3, RXRG, EIF2B3, GPN3, RGS19, GFAP, ST8SIA2, ELAVL1, PTPN21, DNAJB5, CIAO2B, PDC, DRG2, FABP5, WNT1, ATG12, GFRA2, H1-4, FCMR, PGAP6, NTAN1, GUF1, SPRR1A, MTERF4, MYH13,
TBX5, CRYBA4, GLP2R, TNFAIP1, AVPR1A, PAX9, MPV17, CNPY3, BFSP2, SCRT1, CHRNA5, NXT1, CYB5A, DLEU1, CHRNA4, PAX7, ABCG5, SRY, ZFPL1, RAC3

Decreased expression (200):
UBE4A, LPGAT1, CCR2, SEMA5A, SETD1B, RNF6, HERC6, CILP, GGNBP2, CHD8, MYCBP2, GM2A, PCTP, CADPS2, HERC5, CLDN10, GDF15, CSPP1, SLC61A1, ZNF443, DHX8, LPIN2, ABCC5, ZNF592, SRSF11,
SETD2, RPA1, DYNLL1, MYCL, HECTD4, PIK3C2B, EHD3, DSTYK, CREB5, RPRD2, DAG1, HERC2, SMARCA4, LAMP3, POU2F1, PPP1R9A, CCN3, REN, YTHDF2, SASH1, FAXDC2, RELN, PRSS23, TRIM66, KAT7,
USP22, SLAMF8, STX3, ESR1, PIK3R4, CSF2RB, QPCT, MAP3K8, USP12P1, NSF, FBXO21, CPNE3, ZNF264, MID1, ZNF768, NFAT5, ZEB2, PTGER4, SLC35A2, RAI2, DCAF11, RNF19B, GAREM1, OXCT1, SP2,
BHLHE41, DCUN1D1, TMCC2, CEP57, GRAMD1C, CTCF, ADAMTS1, MPZL1, ARHGEF12, AGO1, UVRAG, VPS37C, EOGT, PAX8, MAN2A2, AKAP7, MBD1, MFHAS1, NCOA6, EPB41L3, GIMAP4, FOXJ2, WIPF2, CSNK2A2, DCP1A,
LAT2, LRRC40, EPOR, ADGRG2, TNKS, TRMT1L, TBL1X, MAN2B2, TRIM33, CDH3, MMP12, GOLGA8A, ATXN7, FOXO3, ZNF506, SEMA4C, SYT11, EMX2, SELP, ETV5, IFIT3, EGFL6, SAP18, GARS1, WDR44,
CDK13, CCR5, ELF4, ARHGEF7, GMPR, USP20, PDGFRL, P2RY6, GATA3, KHDRBS1, UBE4B, ICMT, GPR157, SMARCD2, PLEKHM1, KMT5B, AIFM1, MED23, CBR3, TTC19, SYNJ1, BCL9, GPR143, TLE4, TBK1,
MARCHF8, RNF123, OVGP1, ZNF629, ZBED1, SNW1, TRIM8, IP6K1, CPSF6, APPL1, MTMR3, UBOX5, CYFIP2, RSAD2, GOLGA1, CDK8, FECH, CELSR2, FRMD4B, CRTC3, TNFSF13B, HLA-DQB2, COX15, PIM2, DYNC1H1,
MXRA5, PPM1H, STS, DFFB, TRIM52, E2F3, TRIM68, GON4L, SECISBP2L, DUSP4, ADAMTS9, USP19, CCL8, RGL1, ASAH1, TAF5L, CCP110, CRTAC1, ZNF45, HEY2, EP300, CD38, COL15A1, IL2RB, TMEM176B
